Perturbed factor: HNRNPL (DataSet_02_160)
Organism: Homo sapiens
Source: KnockTF
Method: differential expression after knockdown or knockout of a transcription factor or cofactor; direction is not given

Most changed genes, in the source's order (500):
HGD, AKNAD1, EFCAB5, EYA4, ANGPTL2, ALDH8A1, MALL, RPLP0P2, HAL, WDFY4, PACRG, DOCK5, COL4A6, MGLL, PLCD4, CLEC3B, IL5, PRAP1, NPFF, GBP3, SLC24A4, SCUBE2, ULK2, DNAH17, NHSL1,
CEBPE, UTS2, ABCC13, COL2A1, SLC13A5, REN, PSD3, TRIM9, ABCB11, SIPA1L2, FAM153A, LCTL, LOC100288123, TG, DNAH9, NID2, FCAMR, KLKB1, ZNF667, SULT1C2, PLEKHA6, GDAP1L1, HOMER2, CCL27, EBF4,
SPTBN5, TMED6, LAIR1, MT1H, HDC, BACE2, IL33R, DNAH6, PLAC8L1, NRXN3, SOX30, HHAT, CHRNE, GUCY2D, APP, CNPY1, HTR4, SUGT1P3, NTN5, UST, CNTNAP4, LPO, RNASE6, ACP3, CD79B,
TUBA3D, ESRP2, TRPV4, RIPOR2, SLC4A9, GSG1L, C2orf72, CGB1, GATM, KIF19, DTX4, ZFP57, ARHGAP10, MAP2, NLRC4, GBP1, FAM171B, ROBO1, CXCR2, CSF1R, LOC93432, SERF1A, TNC, IL33, RSPH10B,
CDYL2, ABCA4, GZMB, MMP25, ANKRD44, PGC, HHLA2, SIGLEC9, COL5A1, BMP6, ASZ1, RSPH1, DENND2D, SGCB, SGMS2, XKR6, SPATA31J1, GPR179, XAF1, YBX2, FRY, BEST3, SLC39A5, MYOZ1, PRKN,
CPE, ATP13A4, APOF, C9orf153, POPDC2, SVOPL, KRT36, USHBP1, SLC22A14, GRID2, OLFML2B, KRT27, DNM1P35, FITM1, FER1L4, CCNP, HPD, RSPH4A, PLEK, CCDC40, PIGR, ABCG4, ARHGEF37, GREB1, LTF,
LY75, SHD, PLA2G2D, KCNMA1, TEX13B, SCAMP5, FBXW10B, GIMAP2, GABRR2, SLC6A13, ATP1A2, CDH1, ST3GAL6, LHX3, DPYSL3, PROX1, PLXDC2, COL10A1, PTPRE, MYH11, TACC2, LMAN1L, ALDH1L1, CAMK2D, FAM50B,
PRRX2, DRC3, MCTP1, AIFM3, SPON1, GJA5, LHX1, MS4A2, CYGB, SP5, CDA, ZC3H11D, HEG1, STRC, KCNG1, SLC22A17, ADCY2, ADAMTSL3, LRGUK, DAB2IP, GPHA2, HTRA3, LOXL2, CALCR, MASP2,
MMP13, GABRA2, KIF6, ADAP2, CES1, FMN1, CTSO, N4BP2L1, LOC440173, ZNF334, ATP8B4, ZNF483, PRKCE, MRGPRE, OR51E1, COL9A1, NLRP4, MX1, ZNF404, CACNA1G, ARSD, IFFO1, BEST2, LRP2, MYO3A,
CNTN3, ADORA3, POSTN, RAB33A, SYT14, LEFTY2, NLGN4X, ASB16, RHO, PYGO1, TDRD12, KIRREL1, ST6GALNAC3, SPACDR, UBL4B, THSD4, NMB, INMT, VENTXP1, LCN6, BFSP1, DISP2, PSORS1C1, KLK7, FAM78B,
SNCAIP, GHR, ADAMTS16, APOL3, UCP3, EPHA2, ST8SIA5, DRD2, SNX15, DNAI7, TRPV6, LOC730102, FZD3, NPAS2, TBC1D30, KLK14, EDN1, NRP1, RRN3P2, FOXJ1, PSTPIP1, WDR64, AFAP1L2, PDZK1, NLRP6,
ALX1, IFIT1B, PCDHGB4, KCTD17, LAMA4, PPP1R3F, SLC22A15, SLC22A1, FGL1, RASL10B, ZFR2, SPINK1, ABCC2, EDA2R, SYNPO2L, CAV1, SLC4A5, TMEM59L, FSTL5, SCARF2, GPR61, LCNL1, MYO1B, SPDYE7P, NPB,
HOXB8, SULT2B1, TSPAN15, RBM44, NKG7, PRKCG, FAM3B, CLCN4, GAB4, DNASE1L2, CTRC, PHOSPHO1, PLXNA2, LRATD2, DGKI, THBS4, TAF9B, LIPC, HBD, HMGCS1, WDR97, ZNF488, WNT16, ATP2C2, PAG1,
TMEM40, ADA2, DDTL, RAB36, SLA2, IL7, IL4I1, HPN, EFNB3, CALCA, NEDD9, CD2, DSC3, DSC1, ZNF365, KCNN3, ACTA1, UNC80, CSGALNACT1, RBM46, SPOCK1, DISP1, ERG, HIPK4, TTLL10,
CADM3, SLC6A20, TBC1D16, JSRP1, ADAM18, SPDYE5, MUC13, CLVS1, TSHZ2, LCK, C2CD4C, LDLRAD2, SBK1, TMEM26, RANBP17, FER1L6, PCDHGA11, ATF7IP2, COLQ, CNTN5, HNRNPL, LOC100240735, DGKG, SLAMF9, PFKFB1,
SQOR, LY6G6C, TMOD4, JAM2, PRPH2, MUC20, SSH3, MSMB, OSCP1, B4GALT6, LOC653712, DSE, GUCY1B2, LBP, ROPN1L, RMRP, CCDC146, ITGA10, CIMIP2A, H2BC3, ADAMTS13, PLAAT4, DUSP28, PLSCR2, MCOLN3,
PGM1, PCSK2, ALDH3B2, IL24, ADCY1, COL3A1, LRRN2, C8orf74, NKAPL, SLC2A10, LAMA2, TREX2, ALDH3A2, NKX3-1, ANO1, CCDC13, PGBD3, GARIN5A, KCND2, TNS4, ACVRL1, HES2, FAM86B2, HPCAL4, GNAT2,
STYK1, OR1F1, SCGN, DOCK3, ANGPT2, HNF4A, MAP1LC3A, TECTA, ARHGEF17, UPK1B, CLIP4, SASH3, HOXD13, TEX101, UACA, MYOF, PARVG, GPR84, PRDM16, ESPNL, CYP17A1, ADAMTS9, WDR72, PKD1L2, REPS2,
CD34, PXT1, F2, NWD1, TMEM221, S100A2, FBXO16, ZNF492, CHN1, SPINT2, KISS1R, PCYT1B, MYLK2, DMRTB1, SOD3, ZNF385B, IRAG1, BIK, CYP11A1, KRCC1, ACP5, DOC2A, PLAT, MPO, C1orf21,
SLC25A2, KCNH3, MTTP, MEP1B, SLC14A1, COXFA4L3, COL8A2, AGBL4, KRT222, HUS1B, LRRN3, CIDEB, ECHDC2, FAM138D, GNG4, LOC100131347, GBP4, AIM2, VAMP5, KCNK15, GDPD2, TNS3, SLC5A12, LPA, RAB38
